Organism: Homo sapiens
Source: Harmonizome dataset CM4AI KOLF21J CRISPRi Gene Perturbation Atlas
Set type: gene perturbation
Association: gene-gene perturbation associations by differential expression of gene A following perturbation of gene B
Measurement: gene expression by RNA-seq

Increased expression (343):
TMPRSS11D, HES7, MAP7D2, RUNDC3B, ERN1, PZP, USF1, MICALL2, MRPL53, SLC25A48, SLC25A41, SH2D5, DUSP15, EHHADH, SKOR2, DCDC2, LRRC56, CYB561D1, NOXO1, ZNF284, ABCC2, ABCC8, ARAP2, MVP, PDE6G,
NOTO, BTN3A2, FGF23, RP1L1, ZNF205, SCN2A, SMAP2, NXPH3, CXXC4, ZEB2, RNF43, CACNA1E, NOL3, KCNE5, CELA1, FAM229A, CCNE2, DPPA2, NPIPA5, SPINK13, HBM, DIO2, PGBD2, LOC105378220, GAD1,
TP53INP2, DNAH2, ALDH8A1, DGKQ, PARP10, KCNIP2, ASB14, EFNA1, EML3, NAGS, PAPPA2, FCRL5, MYOM1, VAMP1, C16orf89, RGL4, TSC22D4, ABCG4, BSN, F7, KIAA0319, USP50, NKD2, CATSPERH, GIPC2,
PTH1R, KY, YPEL2, LRRC75B, FKBP9, ADPRHL1, BNC1, GOLGA6L10, POM121L2, SLC2A6, LEAP2, ANO1, ANO9, XKR7, SPATA2L, PSPN, NKAPD1, TNS1-AS1, LINC02762, SHLD3, ACP7, SNORC, H4C6, CCDC200, H4C9,
PJVK, SPATA46, C1QTNF12, CRACDL, HYCC2, FHIP2B, THAP12, ATP23, IMPG2, KCND1, VSIG1, LOC124909439, PCDHA9, MIER2, ZNF432, E2F2, PVRIG, ZNF597, KLF15, FAM153A, KBTBD11, TCP11L2, GZF1, MAP3K6, LTC4S,
GJA4, ZNF780A, CCDC81, ZSWIM3, F5, HSD11B1L, CLVS1, MGLL, CASKIN1, C2, RBM43, MYH11, TLR2, ZNF630, CD79B, LIX1, CALCR, LYSMD1, KCNG2, SCN4A, TMEM212, NGFR, S100A16, C11orf91, DPRX,
GCOM1, HSPA1L, DUOX1, TIGD2, ZNF540, ERMAP, FRAT1, TNNI3K, CLASRP, CBX4, SLC29A4, GABRR1, IRGM, GRK7, EFCAB6, PKLR, CPZ, TIGIT, SSUH2, KIAA0513, SPTBN4, DACT2, DACT3, EBF2, MANSC1,
SLC14A2, OR56A1, DYDC2, ATP2C2, CEBPA, SIT1, CCDC27, ENTPD3, KLC3, KLHDC8A, MYO15A, B9D2, NYX, TYR, TSPAN19, MRGPRF, SHANK1, DENND2D, DENND2C, WNT4, TTC29, SYT1, GOLGA8R, GSDMA, VWF,
DOCK7, TMEM139, NUPR1, CCDC183, MUC16, TEKT3, PCDH17, P2RX4, LRRK1, GTF2A1L, DNASE1L1, RELN, HK3, PTPN20, OSBP2, CFAP61, FGF1, ART3, CASR, ARMCX6, IL17D, CD101, STMND1, ANKRD37, STARD10,
CYP2B6, FZD4, ZNF530, IL31, TRPM5, OTOGL, SYTL3, KCNH6, SLC51A, SLC19A3, SGSH, ANGPTL7, ANGPTL4, FAM47E, OTX1, CCR10, ZNF672, RHOJ, TMEM220, FXYD2, METTL21C, PITRM1, TMEM154, MCF2, HSPB7,
IRX1, R3HDML, ALDH1A1, FADS6, RIMBP2, PPARG, USO1, TSPAN18, SOCS2, PLXNB2, RIT1, FURIN, COQ8B, ATF4, MCTP1, FBXO24, LGALS8, SLC66A2, IGHMBP2, HARS2, MTO1, CTNNBIP1, MRPL30, RUNX1T1, ARPP19,
ARHGAP11B, ARHGAP8, RPS11, VPS35L, DNAJC21, FAM185A, SEC24B, ZNF708, BAG1, UBE2T, NKTR, FEM1A, TRAF7, TMSB15B, SLC7A8, STK25, SYCE3, AP5B1, STAG3, TEX9, PPP1R37, SNTG1, PRSS12, BBS1, LPCAT4,
NSMCE3, RAB39A, NRCAM, SPOUT1, CENPS, PSMB1, ZNF761, PDIK1L, ITPRIPL1, TRIP4, BYSL, ADAMTS4, LIMD1, LRRC4B, LRFN2, CCDC24, KCND3, ANXA9, TCTA, STX4, WDR27, INAFM2, SH2B1, EGF, GDPGP1,
ILF2, CCDC181, CHPF2, RNF139, COL5A1, CDH23, ZFP69, GRID1, TRMT2A, NPIPA1, ANKRD24, UCHL1, ZNF93, AP2M1, SFSWAP, SRSF10, FBXW10, UFD1

Decreased expression (179):
WASF3, TBCE, ZMYM5, LAMA2, MOCOS, KCNK6, RUFY3, UACA, TAF5L, SFXN2, ATG4D, LRSAM1, ZNF749, MTERF1, SREK1, STOM, TRIM6, PPP3CC, H2AC12, ABT1, INTS11, C8orf34, MRPS5, MVD, PIM2,
SPIN1, CLSPN, MPV17L2, MEIS3, COPS7A, SARM1, DUSP5, FBLL1, MASTL, EEF1B2, TMEM200A, POU5F1, TRPM4, OSMR, VGF, CRYZ, NDUFAF5, PTPN6, POPDC3, KLHL32, RARRES1, NKRF, CIC, HECTD3, RALYL,
CPEB1, GFRA2, CD163L1, MYD88, TRMT61A, PTGER4, PGBD1, SERPINF1, FA2H, GNPTG, SMIM29, TMEM127, MPI, YJEFN3, PGGHG, MCAM, H6PD, PINLYP, TOX2, FAM219A, LSM11, FBXO43, INF2, TTC13, TPRG1L,
IGSF8, TNNC2, ZNF454, LRRC9, KIFC3, GPX7, ZNF543, TOE1, CCDC74B, DTX1, GON7, PLEKHA4, ZNF674, PRNP, UBXN8, AMY2B, PRR16, JMJD6, MPPED1, SYN1, RFX8, OTOG, PCTP, RHPN1, INMT,
CXXC1, E2F4, NKX1-2, AGRN, NUP62CL, SAXO6, RGL1, FMN1, RNF125, ROCK2, PLPP2, ZFR2, TERT, PKN3, RPL36A, ANAPC7, RAB2A, UBA3, H3C2, AK5, MBD6, NDN, CLDN10, ANKRD28, KRT18,
ANKRD36B, FAM53C, HGSNAT, C8orf76, VAMP3, SMARCA5, UFSP2, TYW5, KIF16B, TRAPPC6A, MACO1, OSTM1, RRP9, ZNF114, CNIH3, POLR2B, FAABTP, COCH, TMEM63A, COQ10A, RBM7, ATG3, SRGAP3, SMARCA1, FAM171B,
TAF1, POLR2C, MALL, POLM, PHKG2, WIF1, TMEM35A, H3C8, FRMD8, CKAP2L, MFSD11, SERP2, C15orf61, CTU2, BRSK2, MTRF1, CASZ1, CAPN5, SUV39H2, SCO1, DYRK1A, ARL3, GTF3C2, C9orf78, PRP4K,
GDAP1, FAM32A, FGD1, GNPAT

Set: LSM2
LSM2 homolog, U6 small nuclear RNA associated (S. cerevisiae). This gene encodes a member of the LSm family of RNA-binding proteins. LSm proteins form stable heteromers that bind specifically to the 3'-terminal oligo(U) tract of U6 snRNA and may play a role in pre-mRNA splicing by mediating U4/U6 snRNP formation. Pseudogenes of this gene are located on the short arm of chromosomes 6 and 19. [provided by RefSeq, Nov 2011] (NCBI Entrez Gene Database, 57819)
